Set: FOXO3 KO mouse GSE18326 sample 2698
Species: Mus musculus
Database: Enrichr library Gene Perturbations from GEO
Study: GSE18326
Set type: genes differentially expressed after knockdown, knockout, mutation or overexpression of the named gene
Resource: http://www.ncbi.nlm.nih.gov/geo/

Up-regulated or higher (228):
Aass, Loricrin, Tmem250, Cyp2f2, Cdh6, Adcy2, Lynx1, Bace2, 9930012K11Rik, Tenm4, Tedc1, Gm2223, Slc14a2, Eno1, Smpdl3b, Rnd3, Rbm19, Nqo1, Ifi27, Foxa1, Lalba, Slco3a1, Spp1, Dpp7, Capn6, Amdhd2,
Ctnnal1, Iqgap2, Ift70a1, Ppp1r14a, Palb2, Rpp25, E2f8, Plp1, Gpr37, H4c3, Xist, Dgkk, Aldh3a1, Litaf, Saxo6, Hmcn1, Vgll3, Sned1, Uhrf1, Sorcs2, Ndc1, Pacs2, Pitx2, Fbxo5, AI314604,
Trp53i11, Vegfc, Cyp1b1, 2310076G05Rik, Pgghg, Cybrd1, Ermn, Gal3st1, Anxa6, Zic3, Plce1, Celsr1, St6gal2, Thy1, Clic5, Prrx2, Apod, 2410002F23Rik, Smim48, 5730471H19Rik, Lipo1, F630007L15Rik, Ccn2, Fam13b, Scrn1,
Spink10, Dact1, Pierce1, Sting1, Crim1, Mog, Gh, Pygm, Rbms1, Il33, Pacrg, Akr1c14, Mbp, Man2a1, Pdlim2, Trf, H3c2, Pou4f1, Kcnj10, H4c2, Lmnb2, T, Thbs2, Rps4l, Mgp,
Itga1, Crip2, Erdr1x, Cma1, Sostdc1, Prl, Bambi, Slc12a2, Ppil6, Camk1, Mag, Jpt2, Fam110a, Ubtf, B9d1os, Traf3ip2, Tgif2, D430020J02Rik, Tagln, Plcxd3, Tmem278, Fam81a, Tmem229a, Bhlhe22, Plxna2,
Ankle1, Ago2, H2ax, AU015263, Ugt8a, Spring1, Mal, Kyat3, Nkx2-4, Rrbp1, Cpa3, Btla, Pcp4l1, Sertm1, D430040D24Rik, Scn3b, Sp8, Iglc3, Mest, Shc4, Pcdhgc4, Vstm4, Usp37, H3c15, C430003N24Rik,
2900001G08Rik, Sytl2, Slc4a2, Uba1y, Epb41l4a, Prdm1, Tpd52l1, Slc35f1, Stag3, Triobp, Srms, Pomc, Nrk, Eif4g1, Cacna2d3, 4930429B21Rik, Kitl, Endod1, Fam72a, Syt9, Aspm, Rraga, Wdr5b, Tafa1, Limd1,
Aldh3b1, Myl9, 6720475J19Rik, Foxm1, Sulf1, Dmrtb1, Tcfl5, Cth, Dnah7b, Mtcl3, Zic1, Pou3f1, Gulp1, Wnt5a, Frk, B130021B11Rik, 2810416G20Rik, Dcxr, Bub1, Rhox5, Hs3st1, Postn, Creb3l2, Snx7, Itga8,
Ddit4l, Htr3a, Pkib, C630043F03Rik, Tubb4a, Gpc4, 4933407L21Rik, Ajuba, Krtap13-22, Eldr, Hopx, AU015603, Sipa1l2, DXErtd242e, Tctn2, 6230424C14Rik, Nxt1, P2ry12, Antxr2, Id4, Il31ra, Ercc6l, Sez6l2, Spo11, C130081A10Rik,
Bche, Rab32

Down-regulated or lower (372):
1700001O22Rik 1810010H24Rik 2010204K13Rik 2310022B05Rik 2500002B13Rik 4732423E21Rik Grp 9330159F19Rik A2m Abhd3 Acss2 Adamts1 Adcyap1r1 Adgrb3 Adm Adrb2 Afap1l2 Agl Ago4 Agt AI464131 Akr1c18 Alcam Aldh18a1 Aldh1l2
Amer2 Ampd3 Angpt2 Ankrd37 Aph1b Apoe Appl2 Aqp4 Arhgdig Armh4 Arrdc3 Arrdc4 Astx5 Atl1 Atp1b2 AW046287 AW050198 B130040O20Rik B4galnt4 Basp1 BB166591 BC028454 BC068157 Bend5 Bhlhe40
Bnip3 Bnip3l C030009O12Rik C030013E06Rik C030034E14Rik C1ql3 C80406 Ca11 Cacna1c Cadm2 Cadm4 Castor2 Cav1 Ccng2 Ccpg1 Cd109 Cdc42ep3 Cdh13 Cdkn2b Cerox1 Cfap96 Chac1 Chaserr Clu Clybl
Cnpy1 Cnrip1 Cntn1 Col4a1 Cox6b2 Cox7a1 Coxfa4l2 Creg2 Crlf1 Csgalnact1 Cspg4 Ctnna2 Ctsh Cyp2j9 Cyp46a1 Dapk1 Dbp Ddit4 Ddx3y Diras2 Dll3 Dpp6 Draxin Dscam DUSP13
Egln1 Egln3 Eif2s3y Elapor2 Elfn1 Emilin1 Emp2 En2 Eno2 Enpp5 Ephx2 F3 Fam162a Fat3 Fcgrt Fgf1 Fgf11 Fgfr3 Fggy Fn1 Fos Fosl2 Foxo3 Frem2 Frrs1l
Fxyd6 Gabarapl1 Gabrb1 Gad1 Gadd45a Gale Galk1 Gap43 Gbe1 Gdpd3 Gipc3 Gls2 Gm10482 Gm11266 Gm13238 Gm17750 Gm20747 Gm4354 GM7844 Gm7967 Gm9790 Gng2 Gng3 Gpi1 Gpr17
Gpr176 Grhpr Gys1 H2-Q7 Hacl1 Hddc2 Hebp1 Heca Hes5 Hey1 Hey2 Hibch Higd1a Hilpda Hk2 Hmga1b Hnf1a Hoxa1 Hrh1 Hspa4l Htr2b Htra1 Hyal1 Id2 Ier3
Ifi202b Ifi203 Ifitm10 Igf1r Igfbp5 Igip Immp2l Ing3 Inha Insig2 Itga7 Itm2a Jun Kcnip3 Kdm3a Klf9 Klk1b24 Klk1b5 Lgalsl Lgi1 Lgmn Lgr5 Lhfpl3 Lmo1 Lnx1
LOC100503888 LOC624295 Loxl2 Lpin1 Lrrtm2 Ltbp4 Mad2l2 Mamdc2 Mansc1 Map3k1 Map3k6 Mapk10 Mapk1ip1 Mapt Marf1 Mcf2l Mertk Miso1 Mllt3 Mmd2 Mtln Muc2 Mxd1 Mxi1 Nampt
Nanos1 Ndrg1 Ndrg2 Ndrg4 Ndufaf1 Necab2 Neil1 Neurl1b Nol3 Npnt Npr2 Nr2f1 Nrarp Nrn1 Ntsr2 Nudt18 Nupr1 Nxt2 Odad2 Otx2 P4ha1 P4ha2 Pcdh15 Pcdhb10 Pdgfra
Pdk1 Pdk2 Pdk4 Pdlim3 Pdlim4 Pfkfb3 Pfkl Pfkp Pgm2 Phyh Pik3ip1 Pim2 Pink1 Pkdcc Pla2g7 Pld2 Plekha2 Plin3 Plod2 Plpp4 Plppr1 Plppr5 Plvap Pm20d2 Ppp1r3c
Ppp1r3g Ppp2r2b Prelid2 Prkg2 Prss35 Psg23 Pvr Pxdc1 Pygb Pygl Qpct Rab33a Ralgapa2 Rasl11a Rdh5 Reno1 Rnf128 Rnf182 Rps6ka1 Rras Rsbn1 Rsph9 Rundc3a Rundc3b S100a10
Sbsn Scg5 Scrg1 Scube2 Selenbp1 Sema4g Sesn1 Sgip1 Sh3gl3 Sh3yl1 Six3 Six3os1 Slc16a3 Slc29a4 Slc2a1 Slc2a3 Slc37a4 Slc41a2 Slc67a2 Smoc1 Snhg6 Sorbs1 Sox2 Sparcl1 Speer4a2
Spock2 Spon1 Srsf12 Sspn Stard4 Stmn3 Susd4 Syt16 Tafa2 Tagln3 Tasor Tcim Tcp11l2 Tesc Timp1 Tiparp Tmcc3 Tmem169 Tmem178 Tmem74b Tnfaip8 Tpi1 Trib3 Trim67 Trim9
Tsacc Tslp Tvp23b Twist1 Txndc16 Txnip U2af1 Unc13a Unc5b Upp1 Uty Vegfa Vit Vldlr Vxn Wipf3 Wsb1 Xlr3b Ypel3 Ypel4 Zdhhc2 Zfp40
